Organism: Homo sapiens
Source: Enrichr library LINCS L1000 Chem Pert
Set type: genes differentially expressed after treatment with a drug or compound
Resource: https://clue.io/

Up-regulated or higher (29):
- JMJD1C (jumonji domain containing 1C)
- NT5E (5'-nucleotidase ecto)
- CDK14 (cyclin dependent kinase 14)
- ERBB3 (erb-b2 receptor tyrosine kinase 3)
- TXNIP (thioredoxin interacting protein)
- TCF4 (transcription factor 4)
- KLHDC2 (kelch domain containing 2)
- YPEL5 (yippee like 5)
- MFAP2 (microfibril associated protein 2)
- OPN3 (opsin 3)
- ABHD4 (abhydrolase domain containing 4, N-acyl phospholipase B)
- PROM1 (prominin 1)
- CCNG2 (cyclin G2)
- CHN1 (chimerin 1)
- SOD2 (superoxide dismutase 2)
- AHR (aryl hydrocarbon receptor)
- OLFM4 (olfactomedin 4)
- TMT1A (thiol methyltransferase 1A)
- HMOX1 (heme oxygenase 1)
- RAB31 (RAB31, member RAS oncogene family)
- BCL6 (BCL6 transcription repressor)
- MEF2C (myocyte enhancer factor 2C)
- DEPP1 (DEPP autophagy regulator 1)
- PDGFC (platelet derived growth factor C)
- TFAP2C (transcription factor AP-2 gamma)
- CCDC28A (coiled-coil domain containing 28A)
- TMEM45A (transmembrane protein 45A)
- SGK1 (serum/glucocorticoid regulated kinase 1)
- DAPK1 (death associated protein kinase 1)

Down-regulated or lower (16):
- CD24 (CD24 molecule)
- CD36 (CD36 molecule (CD36 blood group))
- CEACAM1 (CEA cell adhesion molecule 1)
- FASN (fatty acid synthase)
- GPI (glucose-6-phosphate isomerase)
- GZMB (granzyme B)
- HBB (hemoglobin subunit beta)
- HOXB6 (homeobox B6)
- KRT13 (keratin 13)
- NEBL (nebulette)
- NME4 (NME/NM23 nucleoside diphosphate kinase 4)
- PCDH9 (protocadherin 9)
- PECR (peroxisomal trans-2-enoyl-CoA reductase)
- POLR2I (RNA polymerase II subunit I)
- SPRR3 (small proline rich protein 3)
- TBCB (tubulin folding cofactor B)

Set: LJP005 BT20 24H-AZD-6482-0.37
